Set: LRRTM4
Species: Homo sapiens
Database: Harmonizome dataset LINCS L1000 CMAP CRISPR Knockout Consensus Signatures
Description: leucine rich repeat transmembrane neuronal 4 (NCBI Entrez Gene Database, 80059)
Link: https://ncbi.nlm.nih.gov/gene/80059
Set type: gene perturbation
Association: gene-gene associations by differential expression of gene A following perturbation of gene B
Measurement: gene expression by L1000 assay

Increased expression (248):
SSBP2, PRKAR2B, KRT19, H1-2, H2AC6, H2BC5, CHAC1, HTRA1, S100A9, CFB, ASNS, TNNT1, CXCL10, CP, METRN, SERPING1, IFIT1, IFI27, CD52, EVI2A, H2BC12, GADD45A, CD14, PTK2B, NUPR1,
HOPX, S100A8, BEX4, RNASE1, HDAC9, NAMPT, SPINK2, PLK2, MMP9, DCN, S100A2, BAMBI, RCAN2, RARRES2, LRRC17, EMP1, FRZB, GPRC5A, IFI6, ANXA1, MMP1, TCTA, PTN, CHI3L1, PEG10,
RHOBTB3, TXNDC9, G0S2, FABP5, DNAJB9, ALOX5, CLEC7A, FN1, RGS4, CMAHP, TSPAN7, S100A14, SLPI, GJA1, ASPN, CAPZA2, RSAD2, RND3, SELENOP, PFDN4, PDGFC, AKR1C2, ITM2A, RGCC, ZIC1,
CD9, RTN2, PLAAT4, MPC2, RPS4Y1, SCGB2A1, ADAM9, CLU, STAB1, CYP4B1, LPAR1, JCHAIN, TMEM126B, WASL, ANGPT1, SAMSN1, PUDP, METTL5, LIMCH1, TIMP3, IDO1, CSTA, IFI44L, ECM2, EPHX1,
TPM4, ZNF415, MB, MED21, LY96, PAK1IP1, C1D, GNAI1, ENC1, AHR, CXCL9, IGFBP6, SCRG1, SMYD3, SCG5, ATP5MJ, CTSD, SGMS1, GNG10, MIR22HG, GAP43, S100A4, CTBS, CXCL13, CCNA2,
GPX3, POLR2L, CCNG2, GRIA2, WDR7, DCK, PHLDA2, TMEM70, MYL12B, ADGRF5, ARL6IP5, FXYD1, C1S, TSPAN12, GLRX2, NME5, VEGFA, CYB5A, AHNAK2, STAM, UQCR11, LSM5, COXFA4, CCND1, ID4,
IFITM1, RRAS, TMEM47, RTN1, PDCD10, EEF1E1, TMSB15A, CYP1B1, EFEMP1, FCGR2B, PTK2, SPTSSA, ISG15, SNAI2, KRT6A, PLEKHF2, GEM, DPYD, PCLAF, TPSAB1, C1orf54, MECOM, TGFB3, NCDN, MAGI2,
IFIT5, PPIC, SYBU, GUCY1B1, ID3, FAM3C, ZNF329, NDUFS4, SERPINF1, ARMCX1, DYNLL1, LMO3, NELL2, CNN3, LYRM4, SPRY1, DEPP1, CLIC5, AK1, RBX1, NDUFA3, SCPEP1, RGS2, MRPL48, STK17A,
PSMD10, CD163, THBS1, CXCL11, ATF3, NPTN, GMFG, RIT1, SELENBP1, KCTD12, CDKN2A, SGCE, TENM3, NAV3, ZFP36L1, CEL, SUPV3L1, GGH, GLRX, YWHAH, HCFC1R1, TYROBP, GPNMB, ATP1A2, GNAS,
DOCK4, TNFAIP6, SV2B, C1QA, PHYH, AP3S1, ARPP19, NR2F1, TPST2, BST2, PID1, COMMD10, PTPRC, CYP1A1, TMEM267, ACOT13, SPARCL1, SELENOF, TMOD1, TIMM8B, RALA, H2BC9, CPA3

Decreased expression (249):
TFF1, SRC, SFRP1, HOXC6, CSGALNACT1, MBD1, CXCL5, TCN1, MYBL2, ALCAM, ADGRG6, PDZK1, MAGEA3, TARP, CPS1, ANO1, LIG1, ALDH1A1, LGALS13, RASSF2, PAN2, SLC12A2, RPS6KA1, PRAME, PTCH1,
MTUS1, PUF60, UGT2B28, ELAPOR1, SCUBE2, ASCL1, GREB1, CXCL12, TYRP1, FLNB, ACADVL, POU4F1, NKG7, IRS2, MKI67, ADGRE5, GPD1L, EIF5A, MAGEA12, ALDH3B2, CYBA, SLC16A1, RUNX3, EIF4B, LAMC2,
TM4SF4, MCF2L, TFF3, AMDHD2, ELANE, GOLGB1, ALDOB, SRSF6, MSX1, TESC, CD40, CALML5, EEF1D, PRKCA, SLC39A14, RNASET2, SLC6A8, CXCL6, GLG1, TNFAIP3, CA2, PSMC3, CCT3, HSP90B1, SLC17A3,
PHIP, GLOD4, KARS1, ECPAS, INSR, LGALS4, CACNA1D, BHLHE41, HNRNPU, FERMT1, SLC35E2B, BLTP2, LAMP1, PIK3C2B, GRAMD1C, TPR, AQP1, HOXB7, DYNC1H1, UGT2B15, CCR7, PIK3CD, CENPE, TFAP2C, ANXA13,
TFDP1, KIF2C, NOLC1, TFF2, KCNJ16, HPD, FBP1, IGFBP4, HYOU1, PLK1, ZFP36L2, TPM2, CYP2C18, CCT4, ITGB3, SORD, CD8A, PSMD4, RHOF, LASP1, SSRP1, KCNN4, VCP, DDX21, MAGEA1,
RABEP2, GIPC2, GTSE1, SMARCC1, FOXE1, UBR7, P4HB, ACAA1, RCAN1, CEP55, SEC61A1, MLXIP, DHTKD1, MAP7, NTRK2, NAV2, GSTP1, LRP4, COL4A2, SCRIB, IMPDH2, ECHS1, GATA4, OXTR, WNT5A,
DEFA5, EIF6, CEMIP2, MYRF, CORO1C, RRBP1, CEBPA, CTSZ, PILRB, HIP1R, PNN, GOLGA8A, PBX1, PEBP1, HELLS, B4GALT4, BID, PABPC3, MSMB, AHCYL1, CENPN, SLC23A2, GPX2, POLDIP2, FBL,
NFIB, BRD7, DTX4, HSPD1, FOXM1, MARCKS, PDE4B, ASRGL1, ZC3H13, WDTC1, CPSF1, TSPYL5, DAG1, IFRD2, EPS8L3, RPL10, PER3, ABCC1, MTG1, GABRP, PLXNB1, LY6D, RSAD1, ACSM3, COG4,
HUWE1, LTBR, RBM38, CLDN18, SLC47A1, PSCA, PKD1P1, FNBP4, CTSE, HNRNPM, MALT1, IL27RA, SLC67A1, P2RY14, TARBP1, TUFM, MCCC2, TNIP1, CTBP2, IL1R2, CASP10, PDK4, SLC19A1, FMO1, IRAK1,
NINL, GSTA1, JADE2, PRPF4, DHRS2, YLPM1, HAUS4, MAMLD1, EPRS1, LONP2, ADCY3, TSPAN8, IGSF3, PARN, IL18R1, PABPC4, PDCD4, GNAI2, TUG1, UBR4, KRT81, ACTMAP, WDR6, NTS
